# Medroxyprogesterone acetate_HCT15

Organism: Homo sapiens
Source: Harmonizome dataset Tahoe Therapeutics Tahoe 100M Perturbation Atlas
Set type: drug perturbation
Association: gene-drug perturbation associations by differential expression of gene following drug perturbation
Measurement: gene expression by RNA-seq

Medroxyprogesterone acetate perturbation in HCT15 cell line (Tahoe Therapeutics)

Increased expression (100):
GAPDH LDHA PKM FAT1 LOC112694756 EEF2 HSP90AA1 MYH9 EIF4G2 EEF1G PGK1 EGR1 KRT18 SERPINB1 FTH1 SPTBN1 MKI67 POTEF ITGA2 SCD PABPC1 FLNA WAC PDIA3 ENO1
KRT8 RHOA ICAM1 TENM3 SLC38A2 KLF6 CCNL1 ARID1A RPL4 WNK1 HMGA1 SLC2A1 ITGA3 PTBP3 EZR DIAPH1 DOCK5 LDLR SFTPA2 KIF5B HSPA8 PLEC STIP1 YWHAZ IQGAP1
ANKRD12 P4HA1 SRRM2 PPP1R13L ACTN4 ADGRG6 KRT19 PRPF8 RAB7A ERO1A ARHGEF12 SPRED2 KTN1 DSG2 HIPK3 ERC2 EPB41L2 MPRIP EIF3A CDCP1 RAPGEF2 NUP98 LMAN1 CELF1 EEF1A1
SREBF2 GSE1 LOC102724023 CD164 RCOR1 DSCAM EGFR ANXA2 SNX9 BAZ1B YWHAE SFPQ BAZ2A STAT3 ACTR2 RPL17-C18orf32 GPRC5A CLEC16A BCL2L1 DNAJC1 ARL5B YTHDF3 NCKAP1 CAPRIN1 NUP58

Decreased expression (100):
PTMA TMSB10 TBC1D22A TPT1 HSP90B1 HSPA5 GBE1 RAD51B NDRG1 AHNAK SERINC5 MGAT5 INTS6 PRELID2 DLG1 CTBP2 MSI2 FHIT RPL35A ERRFI1 HNRNPH1 RPLP2 CANX RPS27A RPS19
ANKRD11 SBF2 HDLBP HSP90AB1 ARF4 CADPS RPL34 NPM1 RPL23 MBD5 GFPT1 TAS2R14 RPL7A RPS29 ANKHD1 HOXB3 RPS24 ZCCHC7 LRRC23 SEC24D RPL37A ATM FN1 TMTC2 SCMH1
FTL GOLGB1 TTC3 RPL12 WWOX SLCO1B3-SLCO1B7 DYM CACNB4 OGA TAF15 RPL31 ZRANB3 HMGA2 APBB2 HNRNPD RPL26 AGAP1 PDIA5 RPS8 MYOF MEF2A UBE2E2 COG6 AKAP9 KDM4B
RPL32 RPL19 SKP1 RPS21 FNDC3B ZNF395 SLC25A37 RPL11 MTAP RPS17 RPS13 IARS1 REV3L LMNA NUCKS1 SNX14 PDE8A RBM26 PDIA4 EIF1 ZNRF3 CCNY LARP1B RPS14 PTPRK
